Gene list: BMY-45778
Species: Homo sapiens
Database: Enrichr library LINCS L1000 Chem Pert Consensus Sigs
Set type: genes differentially expressed after treatment with a drug or compound
Resource: https://maayanlab.cloud/sigcom-lincs/#/Download

Up-regulated or higher (245):
CLDN16, KRT18, CAST, STAM, CCNG2, EPHA2, LIF, SOD1, TM4SF1, PUF60, CCDC90B, NMRK1, PSMD2, DOK5, DDIT3, ARPP19, SNCG, AKR1B10, PNMA1, ENO2, SERPINB1, CFD, EEF1A2, PPL, AKR1B1,
KRT6B, TALDO1, NEFM, ZW10, NRCAM, CEBPB, ATF4, PWP1, ATF3, CEMIP, CST1, CXCL8, CHAC1, LSM5, RAI2, DNAJB9, ABHD4, MICAL2, GTF2IRD1, LXN, ADAP1, DYRK3, SCD5, NDRG1, TCTA,
STC1, FZD5, ANXA1, TRIM36, SPINK4, IGSF1, SPINK1, ACTC1, PHLDA1, MATN2, DEFB4A, ANXA5, TNIP1, TXNL1, PDGFA, TENT5A, RAB6B, CBS, TCN1, BHLHE41, TNNT1, GADD45A, CLTB, AIM2, TUBB6,
KLK6, DUOX2, BLVRB, ASNS, KRT10, P3H2, COXFA4L2, SEL1L3, SPRR3, MMP12, TPBG, SEC61G, TGM2, IFRD1, LOX, SQSTM1, SEMA3C, TMOD1, UCHL1, OLFM1, SPINT1, ACKR3, PMP22, KDM5D, TFF3,
MAST4, SERPINH1, CLC, MS4A6A, PDGFRL, ATP1A2, FLOT1, EIF1AY, SLC6A14, AK4, TRIM29, SERPINB5, GCLM, PIN1, TBCA, TUBB2A, GTPBP2, HILPDA, TNFAIP8, TSPAN1, SPRR1A, EGLN3, LARP6, FCGBP, PAN2,
PCP4, AHNAK2, FECH, HERPUD1, CRYAB, PTGS2, FCER1A, ASS1, PFKP, ADM, DDIT4, TFF1, NUPR1, CLCA4, SLC2A1, IL6, TBCB, NEBL, TUFT1, CDH6, IL15RA, CAMK2B, TNNC1, GRIA2, WDR7,
S100A2, PDZK1IP1, TGFBR3, KRT6A, PSAT1, AKR1C2, THBD, PMAIP1, CHIC2, DHRS7, HMOX1, CD55, COCH, CFB, AKR1C1, SLC7A11, SV2B, FOSB, HSPA12A, CDC42SE1, CACNA2D3, GDF15, PLA2G2A, PHLDA2, TRIB3,
FUT8, PLPP1, PLOD2, BCAS3, ARHGEF2, PPP1R15A, LAMB3, LMCD1, MFGE8, CEACAM7, SCNN1A, AOPEP, NEFH, OPHN1, TRIM16, DNAJC6, CSRP1, XPOT, IGFBP6, GPI, CALB1, HSPA6, TNFAIP6, PIR, PITRM1,
TXN, SPOCK1, CBR3, ADAM28, CEACAM5, RBM34, CLIP3, NQO2, CGRRF1, HSPA13, DNASE1L3, CXCL3, SOWAHC, SELENOP, ENOPH1, KIF1A, TMPRSS4, TGFBI, RPS4Y1, EPHB2, PFDN4, UCP2, RPRM, LIMCH1, PTPRN2,
GPX2, UPP1, NPY1R, TLE5, TMC6, AKR1C3, POLR2I, TXNDC9, CDKN1C, VEGFA, MLLT11, IDO1, SATB2, PI3, TENM1, HSPA1A, HEPH, KRT20, MAFB, PLAT

Down-regulated or lower (249):
A2M, ABLIM1, ACADM, ACADSB, ADA, ADAM9, ADGRA3, ADH1B, ALDH1A1, ALDH2, ANKRD28, ANO1, ANXA4, APMAP, APOD, AQP4, ARHGAP29, ARHGDIB, AUTS2, BAALC, BBOF1, BCHE, BPIFA1, BTBD3, CALD1,
CAPZB, CAV1, CCNA2, CD19, CD34, CD40, CD59, CDC20, CDCA3, CENPF, CHP1, CIAO3, CILP, CIT, CLP1, CNN3, CPM, CYP27A1, CYP2C8, DAD1, DKK1, DLGAP5, DLK1, DLST, DNA2,
DNAAF2, DNM1L, DNMT1, DSCC1, DUSP10, DYNLT1, E2F8, EFHD1, EFNB2, ENC1, ENG, ENPP2, EPCAM, EREG, ERGIC2, ETNK1, EXPH5, FAM120A, FAM3C, FBXO11, FGFR3, FOXK2, FUS, GABRP, GINS1,
GNAS, GNG11, GOLM1, GRAMD1C, GREB1, GSTA1, GTPBP8, GTSE1, HMCES, HMGB1, HOPX, HOXC10, HSP90AA1, IARS2, ID1, ID3, IFI44L, IFI6, IFIH1, IFIT1, IFT57, IGF2BP3, IGFBP2, IGFBP4, IGSF3,
IKZF1, IL13RA2, INPP5A, IRS2, ISG15, KIF15, KIF18B, KIF20A, KMO, LAMC1, LAPTM4B, LDHB, LEF1, LGSN, LMNB2, LPAR6, LRIG1, LTF, LUM, M6PR, MAGEA12, MAGEA4, MAGEA6, MAGEB2, MAP7,
MARCKSL1, MAVS, MGP, MMP16, MMP9, MREG, MRPS16, MSMB, MTUS1, MX1, MYB, MYBL1, MYCN, MYH10, MYO1B, NASP, NAV2, NBPF10, NEK2, NFATC3, NKX2-1, NLRP2, NOC2L, NPM3, NRP1,
NUP133, OAT, OXA1L, PACSIN2, PAX5, PBK, PDGFRA, PDP1, PFKM, PGC, PIK3R1, PLA2G1B, PLA2G7, PMM2, POLE2, PON3, PPIF, PRPF19, PTGIS, RAB13, RAB25, RAB4A, RACGAP1, RAD51AP1, RASGRP1,
RASSF2, RBL1, RBPJ, RCBTB2, REV3L, RFC3, RFTN1, RFWD3, RGCC, RIN2, RNASE1, RRAS2, SCGB1A1, SCGB1D2, SERPINA3, SERPINA5, SERPINE2, SFRP1, SFTPA2, SFTPB, SFTPD, SGK1, SIRT3, SKP2, SLC1A1,
SLC25A14, SLC25A15, SLC38A4, SMARCA1, SMCHD1, SMURF2, SOHLH2, SORBS2, SORL1, SPA17, SPAG1, SPRED2, SPTSSA, SRSF1, SRSF10, ST3GAL5, STAG3, STAP1, STMN1, TAF15, TAGLN2, TARDBP, TBXA2R, TCF7L2, TEX30,
TFAM, TFPI2, TKTL1, TM4SF4, TMC5, TOP2A, TRIM13, TRMT11, TSFM, TXNIP, UBE2C, UBL3, VGF, VNN1, VTCN1, WASHC4, WEE1, WIF1, ZCCHC14, ZDHHC11, ZFP36L2, ZNF22, ZNF281, ZNF395
